Organism: Homo sapiens
Source: Enrichr library RNAseq Automatic GEO Signatures Human
Set type: genes differentially expressed between conditions of a GEO RNA-seq study

Up-regulated or higher (250):
AADAT, ABHD3, ADI1, AKAP5, ALDH1A3, ALG5, ARG2, ARHGEF26, ARL16, ATL2, ATP5F1E, ATP5MC1, ATP5ME, ATP5MF, ATP5MJ, ATP5MK, ATP5PB, ATP5PF, ATP6V0B, ATP6V0E1, ATRAID, B2M, BBS4, BPHL, BTF3L4P2,
BTN3A1, C19orf48P, C1GALT1C1, C1orf116, C1QBP, C5orf63, CCDC167, CCNB1IP1, CCNE2, CD47, CENPN, CGRRF1, CHCHD1, CHCHD2, CHRNA2, CIAO2A, CKLF, CKS1B, CLDN8, CLGN, CMC1, CMC2, CNGB3, CNIH1, CNIH4,
COMMD6, COPS9, COX14, COX17, COX6C, COX7A2, COX7A2L, COX7B, COXFA4, CROT, CYB5A, DDT, DEGS1, DHRS7, DNAJB9, DNAJC19, DUXAP9, EEF1B2, EIF4A2, ELOVL5, ELOVL7, ENDOD1, FAM174B, FUNDC2, FYRD1,
GHR, GINS2, GMNN, GNG10, GRIN3A, GSTM3, GSTO1, GTF3A, H2AC25, HEBP2, HILPDA, HINT1, ITGB3BP, JTB, KCNMA1, KCNN2, KLK2, KLK3, KLK4, KLKP1, LPAR3, LRRC75A, LSM2, LSM7, LYPLAL1,
MAD2L1, MBOAT2, MCTP2, MDH1, MED31, MPC2, MRPL1, MRPL16, MRPL17, MRPL32, MRPL34, MRPL46, MRPS15, NDUFA1, NDUFA11, NDUFA2, NDUFAB1, NDUFAF2, NDUFB1, NDUFB3, NDUFB9, NKX3-1, NME1, NTNG1, NTPCR,
NUDT2, NUP37, ORC6, OST4, PCID2, PET100, PEX10, PEX2, PFDN4, PFDN5, PIGH, PLGRKT, PLPP1, PLPP5, PPIL1, PRAC1, PRDX4, PSMA2, PSMA5, PTRH2, PTS, PYURF, RAB32, RBIS, RBX1,
RETREG1, RFK, RLN1, RNF7, ROMO1, RP11-475I24.1, RP11-572P18.1, RPL10A, RPL13A, RPL14, RPL17, RPL18A, RPL22L1, RPL24, RPL26, RPL26L1, RPL27, RPL27A, RPL31, RPL32, RPL34, RPL35, RPL35A, RPL36, RPL37,
RPL38, RPL39, RPL41, RPL5, RPL9, RPL9P8, RPS10, RPS11, RPS12, RPS13, RPS14, RPS15A, RPS16, RPS17, RPS18, RPS20, RPS21, RPS25, RPS27A, RPS27L, RPS29, RPS3, RPS3A, RPS5, RPS6,
RPS7, RPS8, RSL24D1, SDHD, SEC11C, SELENOH, SELENOP, SFT2D1, SLC19A2, SLC45A3, SLIRP, SMIM26, SMPDL3A, SNAPIN, SNRPD2, SNX3, ST6GALNAC1, STARD3NL, STRA13, SUCLG1, TEX30, TIMM8B, TMA7, TMEM141, TMEM14B,
TMEM14C, TMEM223, TMEM258, TMEM87A, TMPRSS2, TOMM5, TPRKB, TPT1, TRPM8, TSC22D1, TSTD1, UAP1, UBE2T, UBL5, UQCC2, UQCR11, UQCRH, UQCRQ, UXT, VMP1, VPS29, YEATS4, ZNF239, ZNF32, ZNHIT1

Down-regulated or lower (250):
QSER1, LARP1, DHX8, PHLPP1, CSMD1, SNRNP200, STON1, ADAR, MYRIP, MCL1, ATP11C, ENAH, RCC2, ARID2, FOXO3, SLFN5, DHX38, WWP2, MYH9, BOD1L1, AR, ABR, CDK5RAP2, MYH14, TSLIG3B,
HTT, ATP2B1, FAM168A, IRGQ, PRRC2A, ANKRD28, MARVELD2, DPYSL2, ZKSCAN2, ITPR1, EIF3A, BAZ1B, MAGI1, TLN1, ATXN1L, GIGYF2, CNOT1, AMOTL1, KAT6B, KPNA6, ABCF1, MAP1B, SIPA1L1, RFX3, TLE1,
FOSL2, TULP4, ATP11A, ARHGAP5, POLR1A, CHD8, GBE1, UBR1, EPB41, MORC2, EGLN1, PI4KA, EIF4G3, NCOA2, NFIA, CLASP1, GSK3B, MAST4, TASOR2, RP11-651P23.4, PAK2, PRKCA, SNRK, ITPKB, NET1,
EIF4G1, HIVEP2, PKP4, SMARCA4, DDX46, TACC2, ERBIN, CHD4, DOP1B, ANK3, MAP3K9, MAN1A1, SOX9, SPEN, CDC42BPB, SOX4, KLF9, ABCA1, LGALS8, AFF4, REST, PCDH11X, MYH10, TRIP12, KAT6A,
TNFSF15, ATF7IP, PHF2, SSBP3, NOTCH2, CPEB4, MYO6, ASH1L, LASP1, SOCS7, TOP2B, KIAA1671, MED1, BCOR, HUWE1, PBRM1, TBC1D5, AFF1, MAML3, PIK3R3, NACC2, ARHGAP32, KDM2A, MTCL2, RNF20,
TEAD1, DOCK9, HOXC13, PPP1R10, KLF13, CENPF, RDH10, RGP1, MYLK, TNRC6B, CABIN1, KIF5B, HNRNPUL2-BSCL2, PELI2, ANKRD17, RNF168, NFKB1, MECP2, MBNL2, LRRN1, SPAG5, ARHGEF12, GCN1, HIP1, RSF1,
NSD1, UBQLN2, DTNA, ANP32E, WAPL, SF3A1, NFIX, MAPRE2, ASB1, YLPM1, DIDO1, ANTXR1, OTUD7B, SPTAN1, CTNND1, DYNC1H1, PRRC2C, ST3GAL1, CENPE, BMS1, CKAP5, TBC1D4, GRB10, NUCLEOLIN, SEMA6A,
NBR1, DCAF7, HNRNPM, TNKS, ZMYND8, TRPS1, PRPF8, TRAF3IP2, COBL, ARHGAP35, TANC1, SI, MYO1D, SUPT6H, PCDH11Y, UBE2H, TOP1, POU2F1, HAPSTR1, PRRC2B, C2CD3, ZBTB43, KIAA0513, SRGAP2, YAP1,
HNRNPU, CHD3, FAM168B, MAPK1IP1L, KDM5B, SEC16A, PAFAH1B1, HECTD1, ANKRD52, COBLL1, SESN3, SLITRK3, KDM5A, SMG6, TJP2, CDK12, DUSP16, CHD6, SLC22A23, ZNF609, ERC1, WASF2, ZNFX1, ATP1B1, DSP,
USP54, ZNF462, SH3D19, OPRK1, CNOT12, SLC12A2, DNMBP, NCOA7, IRF6, HIPK1, SHROOM3, DDX6, CRACD, KDM3B, PBX1, MAP4K4, AP2B1, PARP1, TP53INP2, KIF1B, LRRFIP1, ASAP2, MAVS, UPF2, OCLN

Gene list: Androgen Imtppe Jj 450 GSE115395 1
Study: GSE115395
